Gefitinib
Homo sapiens, Harmonizome dataset DeepCoverMOA Drug Mechanisms of Action

Link: https://pubchem.ncbi.nlm.nih.gov/compound/123631
Set type: drug perturbation
Association: gene-small molecule associations by differential expression of gene following small molecule perturbation
Measurement: protein expression by mass spectrometry

High expression (100):
PAH, HMGCR, PCSK9, GJB3, LAMC2, APOB, CALB2, HBB, HAS3, SLC38A2, LDLR, JUN, NIBAN1, TSPAN3, NT5E, TNS4, NRP1, MKNK2, SCD, NDFIP1, IL13RA1, LTBP3, SLC1A4, SLX4, ITM2C,
UPP1, ADAMTS7, KCNN4, HERPUD1, SLC7A11, DHRS2, ADPRHL1, SLFN5, PABIR1, PAQR4, TMEM222, TNFRSF6B, PCK2, SYNE3, ANKRD20A4P, DUSP4, KLF4, PRNP, IFRD1, TRIM2, IGSF8, FOSB, ITGB4, CENPH, SCLT1,
AKNA, ACVR2A, HGFAC, FURIN, TNFRSF12A, ANO1, SQLE, H2AC18, MT1X, ZFHX3, LAMA5, ITGB1, H1-5, PTPDC1, ITGA6, PSPH, NR1D1, CCDC91, IFITM3, ABHD2, FRRS1, CALCOCO2, PPP1R15B, ZMYM6, PLAUR,
PLPP3, MT1L, ENKD1, PYGB, GPRC5A, GPT2, STC2, POMT1, H1-0, MTR, FOSL1, LRP11, ANKH, PLAU, TMEM231, PEDS1, ZDHHC9, PDE2A, KLC1, PITPNC1, ACTMAP, ALAS1, ATP8B1, SGMS2, ZNF518A

Low expression (100):
- ASAH1 (N-acylsphingosine amidohydrolase 1)
- ADGRV1 (adhesion G protein-coupled receptor V1)
- NR1D2 (nuclear receptor subfamily 1 group D member 2)
- ITGAM (integrin subunit alpha M)
- UBE2Q2 (ubiquitin conjugating enzyme E2 Q2)
- HSD11B2 (hydroxysteroid 11-beta dehydrogenase 2)
- AXIN2 (axin 2)
- GPN2 (GPN-loop GTPase 2)
- SIRT2 (sirtuin 2)
- SYTL2 (synaptotagmin like 2)
- UBE2B (ubiquitin conjugating enzyme E2 B)
- ODC1 (ornithine decarboxylase 1)
- ATP6V0A1 (ATPase H+ transporting V0 subunit a1)
- TCP11L1 (t-complex 11 like 1)
- LRRC58 (leucine rich repeat containing 58)
- HERC3 (HECT and RLD domain containing E3 ubiquitin protein ligase 3)
- MIDN (midnolin)
- ALG13 (ALG13 UDP-N-acetylglucosaminyltransferase subunit)
- PABPC1 (poly(A) binding protein cytoplasmic 1)
- BCLAF3 (BCLAF1 and THRAP3 family member 3)
- AZGP1 (alpha-2-glycoprotein 1, zinc-binding)
- PPP1R3D (protein phosphatase 1 regulatory subunit 3D)
- B2M (beta-2-microglobulin)
- BLOC1S5 (biogenesis of lysosomal organelles complex 1 subunit 5)
- ZNF320 (zinc finger protein 320)
- PROCR (protein C receptor)
- SNAP47 (synaptosome associated protein 47)
- VMA22 (vacuolar ATPase assembly factor VMA22)
- ZNF623 (zinc finger protein 623)
- UBE2G2 (ubiquitin conjugating enzyme E2 G2)
- PIP (prolactin induced protein)
- AMACR (alpha-methylacyl-CoA racemase)
- JMJD4 (jumonji domain containing 4)
- HOMEZ (homeobox and leucine zipper encoding)
- SPHK2 (sphingosine kinase 2)
- PPT1 (palmitoyl-protein thioesterase 1)
- MSL3B (MSL complex subunit 3B)
- DNAH14 (dynein axonemal heavy chain 14)
- CELSR2 (cadherin EGF LAG seven-pass G-type receptor 2)
- AGFG2 (ArfGAP with FG repeats 2)
- MRPS18C (mitochondrial ribosomal protein S18C)
- KCNK1 (potassium two pore domain channel subfamily K member 1)
- IER5L (immediate early response 5 like)
- ZNF76 (zinc finger protein 76)
- DUSP22 (dual specificity phosphatase 22)
- NAAA (N-acylethanolamine acid amidase)
- MTPN (myotrophin)
- RWDD3 (RWD domain containing 3)
- TRAF3IP2 (TRAF3 interacting protein 2)
- TMEM177 (transmembrane protein 177)
- S100A2 (S100 calcium binding protein A2)
- CDKN1A (cyclin dependent kinase inhibitor 1A)
- OSCP1 (organic solute carrier partner 1)
- GVINP1 (GTPase, very large interferon inducible pseudogene 1)
- ZNRF1 (zinc and ring finger 1)
- LRRC45 (leucine rich repeat containing 45)
- ANKRD39 (ankyrin repeat domain 39)
- TTYH3 (tweety family member 3)
- SP110 (SP110 nuclear body protein)
- ATP6V0D1 (ATPase H+ transporting V0 subunit d1)
- CRTC3 (CREB regulated transcription coactivator 3)
- ATE1 (arginyltransferase 1)
- BAIAP2 (BAR/IMD domain containing adaptor protein 2)
- KDF1 (keratinocyte differentiation factor 1)
- LDHD (lactate dehydrogenase D)
- CDK4 (cyclin dependent kinase 4)
- ADPRH (ADP-ribosylarginine hydrolase)
- ZNF337 (zinc finger protein 337)
- PEX19 (peroxisomal biogenesis factor 19)
- TCTN3 (tectonic family member 3)
- ZFP62 (ZFP62 zinc finger protein)
- MIEN1 (migration and invasion enhancer 1)
- ITFG2 (integrin alpha FG-GAP repeat containing 2)
- GPR161 (G protein-coupled receptor 161)
- APLP1 (amyloid beta precursor like protein 1)
- WNT10B (Wnt family member 10B)
- CYBRD1 (cytochrome b reductase 1)
- CCDC57 (coiled-coil domain containing 57)
- SDC1 (syndecan 1)
- CGNL1 (cingulin like 1)
- AK6 (adenylate kinase 6)
- ENO1 (enolase 1)
- CLTB (clathrin light chain B)
- COPS4 (COP9 signalosome subunit 4)
- COA5 (cytochrome c oxidase assembly factor 5)
- MADD (MAP kinase activating death domain)
- FAM177A1 (family with sequence similarity 177 member A1)
- ZNF544 (zinc finger protein 544)
- MBP (myelin basic protein)
- TFAP2E (transcription factor AP-2 epsilon)
- SLC39A6 (solute carrier family 39 member 6)
- PLK2 (polo like kinase 2)
- GABPB1 (GA binding protein transcription factor subunit beta 1)
- CHCHD4 (coiled-coil-helix-coiled-coil-helix domain containing 4)
- ADGRL1 (adhesion G protein-coupled receptor L1)
- BOLA1 (bolA family member 1)
- GLMP (glycosylated lysosomal membrane protein)
- RND3 (Rho family GTPase 3)
- DOCK4 (dedicator of cytokinesis 4)
- COMMD6 (COMM domain containing 6)
